SPG11
Homo sapiens, CM4AI KOLF21J CRISPRi Gene Perturbation Atlas, Harmonizome

Up-regulated genes (261):
AADACL4 ABCG5 ACER1 ACP5 ADGRG7 ADH1A ALOX15B ANAPC10 ANKRD31 APOBEC3H ARG1 ARL5C ARMC2 ARPP21 ART4 ASCL2 ATOH1 B3GNT8 BATF BTK C1orf159 C1orf162 C20orf204 C5AR1 C6orf58
C8orf48 C9orf152 CABLES1 CCDC17 CCDC83 CCDC93 CCL15 CCL3L3 CES4A CHRNA1 CKMT2 CLEC19A CNN2 CNTF COL20A1 COL6A5 COMP CPB2 CPT1C CSTL1 CTF1 CTSW CX3CR1 CYB5B DAB2IP
DDR1 DDX10 DERPC DIAPH1 DKK1 DMRTC1 DNAJC22 DNMT3B DRC10 DRP2 DST EEA1 EGFR EIF1AX EIF4G2 ELAVL4 ENTHD1 EPHB3 ERLIN2 ESPNL FADS6 FAM156B FAM180A FANCC FBXO10
FETUB FGF7 FKBP15 FOLR1 FPR1 FUT6 FYN GAB4 GALR2 GATA1 GBP3 GBX2 GCNT3 GDPD4 GJB1 GLOD5 GNA15 GNG8 GNRHR GOLGA8R GORAB GPR149 GPR151 GPR65 GPR75
GSX2 GTF2IRD1 H2BK1 HAMP HAS1 HBZ HDAC4 HECTD3 HGD HIC1 HIGD1B HLF HMGB4 HMX1 HNF1A IL17RE IL1RAP IL2RB IL6 IRGQ ITGB3 ITIH5 KASH5 KCNA5 KCNJ4
KCNJ9 KCNS1 KCNV2 KDM1A KRT222 LAMB3 LBHD2 LCN12 LGI1 LGR5 LGSN LIME1 LMCD1 LRIT3 LRRC15 LRRC73 LRRIQ3 LUZP2 MAP1B MICOS10-NBL1 MINDY4B MMEL1 MMP20 MORN5 MRPL1
MS4A13 MT1M MUC5B MYH6 NAV3 NCMAP NHS NOTCH2NLB NOTCH4 NOTUM NPAP1 NPBWR1 NRDE2 NXN NXPE1 OR2A7 OTOP3 OTX1 OXTR PCP2 PFN4 PGM5 PHAX PHYKPL PIGB
PLCH2 PMP2 PNLIPRP1 POU5F2 PPFIA2 PPP1R14C PPP1R14D PRH2 PRICKLE4 PRKAG3 PROKR1 PRR22 PRRX1 PSMB4 RAB7B RAPSN RBL1 RBM14 RGPD6 RGS11 RIMBP2 RNF17 RPA4 RTF1 S100A14
S1PR2 SCN2B SDHAF2 SELE SFMBT1 SH2D6 SH3RF2 SIRPB2 SLC12A1 SLC17A6 SLC22A9 SLC25A52 SLC28A2 SLC38A8 SLC7A9 SMYD1 SOS2 SPATA17 SPMAP2L SRPX2 SSX3 STARD8 STK32C TBC1D26 TBX5
TEKT2 TESPA1 TIGAR TLR7 TMC3 TMEM179 TMEM191C TMEM212 TNFRSF19 TNFSF15 TPBGL TPM4 TRH TRPM8 TRPV6 TSHZ1 TSKS U2SURP UMOD UQCC2 USP50 VAX2 VEGFD VGLL4 WFIKKN2
WSB1 XPO5 YTHDC2 ZAR1L ZC3H18 ZFR2 ZMYND12 ZNF136 ZNF224 ZNF705G ZSCAN31
